Set: Monocrotaline_NCI-H2030
Species: Homo sapiens
Database: Harmonizome dataset Tahoe Therapeutics Tahoe 100M Perturbation Atlas
Description: Monocrotaline perturbation in NCI-H2030 cell line (Tahoe Therapeutics)
Set type: drug perturbation
Association: gene-drug perturbation associations by differential expression of gene following drug perturbation
Measurement: gene expression by RNA-seq

Increased expression (100):
- TXNRD1 (thioredoxin reductase 1)
- HSP90AA1 (heat shock protein 90 alpha family class A member 1)
- PM20D1 (peptidase M20 domain containing 1)
- GRAMD1B (GRAM domain containing 1B)
- PABPC1 (poly(A) binding protein cytoplasmic 1)
- DYNC1H1 (dynein cytoplasmic 1 heavy chain 1)
- AKAP12 (A-kinase anchoring protein 12)
- ASPH (aspartate beta-hydroxylase)
- ITGB1 (integrin subunit beta 1)
- HNRNPA2B1 (heterogeneous nuclear ribonucleoprotein A2/B1)
- HSP90AB1 (heat shock protein 90 alpha family class B member 1)
- PPP3CA (protein phosphatase 3 catalytic subunit alpha)
- PRKDC (protein kinase, DNA-activated, catalytic subunit)
- TM4SF1 (transmembrane 4 L six family member 1)
- SEMA3C (semaphorin 3C)
- CRIM1 (cysteine rich transmembrane BMP regulator 1)
- HSP90B1 (heat shock protein 90 beta family member 1)
- TFPI2 (tissue factor pathway inhibitor 2)
- TOP2A (DNA topoisomerase II alpha)
- NPM1 (nucleophosmin 1)
- HNRNPH1 (heterogeneous nuclear ribonucleoprotein H1)
- BICC1 (BicC family RNA binding protein 1)
- NAMPT (nicotinamide phosphoribosyltransferase)
- HSPD1 (heat shock protein family D (Hsp60) member 1)
- RTN4 (reticulon 4)
- ENO1 (enolase 1)
- RBM39 (RNA binding motif protein 39)
- FGB (fibrinogen beta chain)
- WDR43 (WD repeat domain 43)
- CALM2 (calmodulin 2)
- YWHAZ (tyrosine 3-monooxygenase/tryptophan 5-monooxygenase activation protein zeta)
- TRIO (trio Rho guanine nucleotide exchange factor)
- TPM3 (tropomyosin 3)
- MBNL1 (muscleblind like splicing regulator 1)
- RAD21 (RAD21 cohesin complex component)
- DGKD (diacylglycerol kinase delta)
- CYP1B1 (cytochrome P450 family 1 subfamily B member 1)
- AHNAK (AHNAK nucleoprotein)
- NQO1 (NAD(P)H quinone dehydrogenase 1)
- NCEH1 (neutral cholesterol ester hydrolase 1)
- MYH9 (myosin heavy chain 9)
- HSPA5 (heat shock protein family A (Hsp70) member 5)
- HSPA8 (heat shock protein family A (Hsp70) member 8)
- SF3B2 (splicing factor 3b subunit 2)
- TPD52 (tumor protein D52)
- UBR5 (ubiquitin protein ligase E3 component n-recognin 5)
- CANX (calnexin)
- PDE4D (phosphodiesterase 4D)
- EFNA5 (ephrin A5)
- WWOX (WW domain containing oxidoreductase)
- BIRC3 (baculoviral IAP repeat containing 3)
- SYNCRIP (synaptotagmin binding cytoplasmic RNA interacting protein)
- RPL4 (ribosomal protein L4)
- APP (amyloid beta precursor protein)
- PDE8A (phosphodiesterase 8A)
- HNRNPU (heterogeneous nuclear ribonucleoprotein U)
- PUM1 (pumilio RNA binding family member 1)
- XRCC5 (X-ray repair cross complementing 5)
- DDX5 (DEAD-box helicase 5)
- YWHAE (tyrosine 3-monooxygenase/tryptophan 5-monooxygenase activation protein epsilon)
- ADGRG6 (adhesion G protein-coupled receptor G6)
- TNPO1 (transportin 1)
- MAP3K20 (mitogen-activated protein kinase kinase kinase 20)
- MARCHF6 (membrane associated ring-CH-type finger 6)
- RAD51B (RAD51 paralog B)
- THBS1 (thrombospondin 1)
- EIF3H (eukaryotic translation initiation factor 3 subunit H)
- SPTBN1 (spectrin beta, non-erythrocytic 1)
- EWSR1 (EWS RNA binding protein 1)
- BIRC2 (baculoviral IAP repeat containing 2)
- SLC38A2 (solute carrier family 38 member 2)
- RPS4Y1 (ribosomal protein S4 Y-linked 1)
- NAP1L1 (nucleosome assembly protein 1 like 1)
- ENAH (ENAH actin regulator)
- IGF1R (insulin like growth factor 1 receptor)
- ANLN (anillin, actin binding protein)
- FGG (fibrinogen gamma chain)
- EIF4A1 (eukaryotic translation initiation factor 4A1)
- LANCL1 (LanC like glutathione S-transferase 1)
- SFPQ (splicing factor proline and glutamine rich)
- ATAD2 (ATPase family AAA domain containing 2)
- YBX1 (Y-box binding protein 1)
- MYOF (myoferlin)
- PTGES3 (prostaglandin E synthase 3)
- EIF4A2 (eukaryotic translation initiation factor 4A2)
- CAP1 (cyclase associated actin cytoskeleton regulatory protein 1)
- CTNNA1 (catenin alpha 1)
- PPP2R2A (protein phosphatase 2 regulatory subunit Balpha)
- KPNB1 (karyopherin subunit beta 1)
- AP2B1 (adaptor related protein complex 2 subunit beta 1)
- GNAI1 (G protein subunit alpha i1)
- SRRM2 (serine/arginine repetitive matrix 2)
- MKI67 (marker of proliferation Ki-67)
- XPO1 (exportin 1)
- DNAJC5 (DnaJ heat shock protein family (Hsp40) member C5)
- UBAP2L (ubiquitin associated protein 2 like)
- RRM2 (ribonucleotide reductase regulatory subunit M2)
- PTMA (prothymosin alpha)
- CALU (calumenin)
- NOP58 (NOP58 ribonucleoprotein)

Decreased expression (100):
- GAPDH (glyceraldehyde-3-phosphate dehydrogenase)
- IGFBP3 (insulin like growth factor binding protein 3)
- ERO1A (endoplasmic reticulum oxidoreductase 1 alpha)
- MT2A (metallothionein 2A)
- PITPNC1 (phosphatidylinositol transfer protein cytoplasmic 1)
- TMSB10 (thymosin beta 10)
- FTH1 (ferritin heavy chain 1)
- IGF2 (insulin like growth factor 2)
- THSD4 (thrombospondin type 1 domain containing 4)
- SMOC1 (SPARC related modular calcium binding 1)
- PYGL (glycogen phosphorylase L)
- GPRC5A (G protein-coupled receptor class C group 5 member A)
- S100A6 (S100 calcium binding protein A6)
- POTEF (POTE ankyrin domain family member F)
- SHANK2 (SH3 and multiple ankyrin repeat domains 2)
- ARHGAP26 (Rho GTPase activating protein 26)
- GBE1 (1,4-alpha-glucan branching enzyme 1)
- EGFR (epidermal growth factor receptor)
- VIM (vimentin)
- SAMD4A (sterile alpha motif domain containing 4A)
- FLNB (filamin B)
- DOCK5 (dedicator of cytokinesis 5)
- DOCK4 (dedicator of cytokinesis 4)
- HLA-B (major histocompatibility complex, class I, B)
- ARIH1 (ariadne RBR E3 ubiquitin protein ligase 1)
- HIVEP2 (HIVEP zinc finger 2)
- NDRG1 (N-myc downstream regulated 1)
- ZSWIM6 (zinc finger SWIM-type containing 6)
- ASH1L (ASH1 like histone lysine methyltransferase)
- HLA-A (major histocompatibility complex, class I, A)
- MTHFD1L (methylenetetrahydrofolate dehydrogenase (NADP+ dependent) 1 like)
- COPA (coat protein complex I subunit alpha)
- FTL (ferritin light chain)
- ACTG1 (actin gamma 1)
- HERC4 (HECT and RLD domain containing E3 ubiquitin protein ligase 4)
- PHLDB2 (pleckstrin homology like domain family B member 2)
- STC1 (stanniocalcin 1)
- ZFAND3 (zinc finger AN1-type containing 3)
- IGFBP4 (insulin like growth factor binding protein 4)
- KYNU (kynureninase)
- MKLN1 (muskelin 1)
- PFN1 (profilin 1)
- ZBTB20 (zinc finger and BTB domain containing 20)
- KCNMA1 (potassium calcium-activated channel subfamily M alpha 1)
- CMIP (c-Maf inducing protein)
- MYO1E (myosin IE)
- EPAS1 (endothelial PAS domain protein 1)
- EGR1 (early growth response 1)
- DHRSX (dehydrogenase/reductase X-linked)
- KAT6B (lysine acetyltransferase 6B)
- ATXN1 (ataxin 1)
- LAMA5 (laminin subunit alpha 5)
- RPS12 (ribosomal protein S12)
- NUMB (NUMB endocytic adaptor protein)
- PATJ (PATJ crumbs cell polarity complex component)
- TPM1 (tropomyosin 1)
- P4HB (prolyl 4-hydroxylase subunit beta)
- HM13 (histocompatibility minor 13)
- OSMR (oncostatin M receptor)
- RPS8 (ribosomal protein S8)
- LGALS1 (galectin 1)
- LRCH3 (leucine rich repeats and calponin homology domain containing 3)
- TANC2 (tetratricopeptide repeat, ankyrin repeat and coiled-coil containing 2)
- CD99 (CD99 molecule (Xg blood group))
- RPS17 (ribosomal protein S17)
- PCNX4 (pecanex 4)
- UGCG (UDP-glucose ceramide glucosyltransferase)
- SPDYA (speedy/RINGO cell cycle regulator family member A)
- CFLAR (CASP8 and FADD like apoptosis regulator)
- MAP7 (microtubule associated protein 7)
- RPS19 (ribosomal protein S19)
- HMGA1 (high mobility group AT-hook 1)
- GSK3B (glycogen synthase kinase 3 beta)
- INTS6 (integrator complex subunit 6)
- HMGA2 (high mobility group AT-hook 2)
- ELL2 (elongation factor for RNA polymerase II 2)
- TFPI (tissue factor pathway inhibitor)
- SPOCK1 (SPARC (osteonectin), cwcv and kazal like domains proteoglycan 1)
- CDCP1 (CUB domain containing protein 1)
- MSRB3 (methionine sulfoxide reductase B3)
- EXOC6B (exocyst complex component 6B)
- S100A9 (S100 calcium binding protein A9)
- RPL28 (ribosomal protein L28)
- RPL35A (ribosomal protein L35a)
- JUP (junction plakoglobin)
- SH3KBP1 (SH3 domain containing kinase binding protein 1)
- EHBP1 (EH domain binding protein 1)
- GOLGB1 (golgin B1)
- BTG1 (BTG anti-proliferation factor 1)
- NF1 (neurofibromin 1)
- GPATCH2L (G-patch domain containing 2 like)
- SLC22A23 (solute carrier family 22 member 23)
- UBASH3B (ubiquitin associated and SH3 domain containing B)
- AGAP1 (ArfGAP with GTPase domain, ankyrin repeat and PH domain 1)
- BMPR2 (bone morphogenetic protein receptor type 2)
- RPL37A (ribosomal protein L37a)
- SBF2 (SET binding factor 2)
- PTPRJ (protein tyrosine phosphatase receptor type J)
- BICD1 (BICD cargo adaptor 1)
- ATG7 (autophagy related 7)
